MT-ATP6
Homo sapiens, CM4AI KOLF21J CRISPRi Gene Perturbation Atlas, Harmonizome

Up-regulated genes (245):
LAIR1, PCDHB6, SSTR5, PASD1, SHTN1, TMEM126B, CYP2J2, IL1A, BTK, G6PC2, PCDHA2, COL7A1, CCL15, KNG1, MCHR2, OIT3, GBA3, NOTUM, FOXC2, SCNN1B, TAL1, IL2RB, SNRNP40, FAM25A, HSBP1,
SMAGP, AMH, XPNPEP2, CALML6, PENK, MYO1A, ANGPTL8, DCST1, CFAP52, SLC25A41, MLC1, ZNF99, DDX60, THTPA, F2R, FAM168B, KCNV1, KISS1, SULT1B1, CD226, TGFB3, PNMA6F, OR52N4, DNLZ, RHEB,
ARPC1A, PCK1, LIX1, FOXC1, NGFR, TMEM82, PRH2, DNAI7, OR13A1, R3HDML, PRAM1, KRT78, ABI3BP, GDF6, ANXA8, AMY1A, CYP2C8, LRRC36, BHMT2, CDRT15L2, TBC1D3I, STMND1, LRRC24, CSF3R, SLC46A3,
OXGR1, NEUROD1, NARS2, KRI1, FBLN1, DEFB134, RGS11, CYP26B1, CTSF, SOCS4, CARNS1, CDC42EP1, ULBP3, FAM90A24, SLC52A1, ATP5F1A, PTK6, WBP4, TMPRSS11F, HPR, CHRND, H2BW1, KCNH6, U2AF1, CHI3L1,
VAT1, HAL, ABCG8, TEX38, GCLM, ERBIN, C4orf36, MMP10, GP2, ZC3H4, ARL5C, FICD, ITGB5, CASQ2, ZGLP1, C7orf57, C16orf89, FAM153A, C11orf96, CCDC42, SAMD15, BCO1, PPIAL4H, ANKRD53, CRH,
TERB1, DRC7, FRK, WFDC13, CTSS, ELOVL3, SIK1, RASL12, MID1, C9orf152, CDKN2A, CST7, YBX3, MAGEA10, NLRP2, BATF2, ANXA13, PRODH2, GPR150, CFAP97D1, CHRNB4, TBC1D9, MAGEB18, CCN6, CSAG3,
COX7B2, CLDN22, XPNPEP3, SLX1B, CSF1R, ABRAXAS2, TRIM61, SETD3, PON3, VCX3A, RLN1, C13orf46, PPP4R3B, BFSP2, CTXN2, SLC22A16, GJC2, GJB1, PLVAP, PTGS2, XAF1, ZDHHC9, NPPB, CDC14A, TTC22,
SPATA16, PEX12, KLF7, ALOXE3, CABP4, LRRC72, TNK2, GJA5, OR56B2, ADRB2, OR52E5, ZNF541, TGM1, SH2D6, PROP1, SFT2D1, CXorf65, BANF2, CAMK2B, FOXP3, SPMAP1, MDFIC2, DBX2, PAX3, YWHAQ,
TEX101, IRX1, PNLIP, RAPSN, NR1I2, ESPNL, GFRA3, TRPC7, ODAPH, STMP1, LHX5, LGALS4, DBH, OPRM1, SPMIP9, FGF17, SGCA, EPPIN, MPL, LILRB3, ARMC6, CIMIP6, SHPRH, NUMA1, MAPK8IP2,
WDR20, FRZB, ASB9, NOL8, ATOH8, SPI1, UGT2A1, RBIS, SERPINB2, PCGF6, CCDC175, COL19A1, NANOS2, RGL4, POU3F3, A1CF, NOTCH2NLB, DMRTC2, AMIGO1, SFTPA2
